Set: Bestatin (hydrochloride)_SW1417
Species: Homo sapiens
Database: Harmonizome dataset Tahoe Therapeutics Tahoe 100M Perturbation Atlas
Description: Bestatin (hydrochloride) perturbation in SW1417 cell line (Tahoe Therapeutics)
Set type: drug perturbation
Association: gene-drug perturbation associations by differential expression of gene following drug perturbation
Measurement: gene expression by RNA-seq

Increased expression (100):
FTL, PTMA, PABPC1, MAML2, EZR, NFAT5, GAPDH, LDHA, HSP90B1, B2M, TMSB10, VCL, PTPRN2, RPS6, KRT18, EGR1, RPS3, RPL35A, ZBTB20, AGAP1, SDK1, CANX, PKM, MYO1E, BCL2L1,
TPT1, CEMIP, LOC102724023, PPP1R15A, EHBP1, HSP90AB1, P4HA1, GMDS, HSP90AA1, NCEH1, GPRC5A, FNDC3B, TPM4, SLC2A3, NDRG1, RPL12, SLC12A2, SERPINE2, RPL31, GNAS, INTS6, ABTB2, PGK1, APLP2, RPS12,
NPM1, STAT1, RPL37A, ZSWIM6, SMURF2, RNF213, DSPP, FAT1, MYH14, CUX1, MACC1, EIF1, PATJ, ATP1A4, SLC38A1, HLA-A, DLG1, RPS25, CALR, IFITM1, RPS13, RPS19, NR6A1, EPB41L1, CTNNA1,
RPL23, CTNNA2, ANXA2, MGAT5, IFITM3, EIF2AK2, ARIH1, RALY, RPLP1, IFRD1, SLC20A2, ZC3HAV1, EXOC4, RACK1, NEBL, DNAJC5, PICALM, SAMD4A, BZW2, EPCAM, PARP14, SLC2A1, ASAP1, RPL18, NKD1

Decreased expression (100):
SLC20A1 DCBLD2 USP3 H1-0 B4GALT5 ANKRD28 CCNL1 LUC7L3 NAMPT ZNF292 RRAS2 CTNNB1 MATR3 EPS8 MTMR3 ADAM17 FAM3C FAR1 FXR1 PELI1 TMEM39A RTN4 TXNRD1 VAPA LMTK2
SREK1 MEF2A NCKAP1 OLA1 PSME4 MARCHF6 ZFAND6 NDFIP1 UGCG TRA2B HERC1 GCLC PHKB PPP1CB NEK7 PREPL AFDN MBOAT2 ACSL3 TCERG1 KDM7A DIDO1 VPS37B HOXA3 TFG
XPO1 GPCPD1 RREB1 RYK PLEKHF2 SNRK AGFG1 UBQLN1 MNAT1 TRA2A SMURF1 CAPZA2 HBS1L KMT2E GARS1 EWSR1 BTBD10 SARNP BHLHE40 RBM39 CCNT2 RPRD1B FMR1 PPP2CA SMCHD1
PDS5B SENP2 PSMC6 RPRD2 TOP2B GNA13 TRPC4AP CAMTA1 GORASP2 TNPO1 VPS41 MIER1 NPTN RICTOR RYBP CSE1L SUCO ECT2 PTBP2 MDM2 TBL1XR1 SNX4 FAM133B KDM6A ALG9
